Gene list: BRD-A47513740_calyculin A_VCAP_6.0_h_10.0_um
Species: Homo sapiens
Database: Harmonizome dataset LINCS L1000 CMAP Signatures of Differentially Expressed Genes for Small Molecules
Set type: small molecule perturbation
Association: gene-small molecule associations by differential expression of gene following small molecule perturbation
Measurement: gene expression by L1000 assay

Increased expression (46):
- 1060P11.3
- ACLY (ATP citrate lyase)
- ADAMTS1 (ADAM metallopeptidase with thrombospondin type 1 motif 1)
- AKAP8L (A-kinase anchoring protein 8 like)
- ANK3 (ankyrin 3)
- ANKRD10 (ankyrin repeat domain 10)
- ARL6IP5 (ARF like GTPase 6 interacting protein 5)
- BEX1 (brain expressed X-linked 1)
- BRD8 (bromodomain containing 8)
- CST3 (cystatin C)
- DDX3Y (DEAD-box helicase 3 Y-linked)
- EGR1 (early growth response 1)
- ELP1 (elongator acetyltransferase complex subunit 1)
- EPS8 (EGFR pathway substrate 8, signaling adaptor)
- ERBB2 (erb-b2 receptor tyrosine kinase 2)
- FOS (Fos proto-oncogene, AP-1 transcription factor subunit)
- FOSB (FosB proto-oncogene, AP-1 transcription factor subunit)
- FOXO4 (forkhead box O4)
- GADD45B (growth arrest and DNA damage inducible beta)
- GATA2 (GATA binding protein 2)
- GOLGA8A (golgin A8 family member A)
- GRAMD2B (GRAM domain containing 2B)
- HEXIM1 (HEXIM P-TEFb complex subunit 1)
- HOOK2 (hook microtubule tethering protein 2)
- IP6K2 (inositol hexakisphosphate kinase 2)
- JUN (Jun proto-oncogene, AP-1 transcription factor subunit)
- KLF4 (KLF transcription factor 4)
- NNMT (nicotinamide N-methyltransferase)
- NUP62 (nucleoporin 62)
- OXTR (oxytocin receptor)
- PAN2 (poly(A) specific ribonuclease subunit PAN2)
- PFKP (phosphofructokinase, platelet)
- PILRB (paired immunoglobin like type 2 receptor beta)
- PLCB3 (phospholipase C beta 3)
- RBM6 (RNA binding motif protein 6)
- SFN (stratifin)
- SFTPA2 (surfactant protein A2)
- SLC75A1 (solute carrier family 75 member 1)
- SNRNP70 (small nuclear ribonucleoprotein U1 subunit 70)
- SOX4 (SRY-box transcription factor 4)
- SRSF6 (serine and arginine rich splicing factor 6)
- SRSF7 (serine and arginine rich splicing factor 7)
- USP48 (ubiquitin specific peptidase 48)
- WDR6 (WD repeat domain 6)
- WSB1 (WD repeat and SOCS box containing 1)
- ZMYND8 (zinc finger MYND-type containing 8)

Decreased expression (28):
CHI3L1 NQO2 BAD RAD21 ARL4C ZFPM2 RGCC MMP9 LUM FXYD6 CTSS AUTS2 IFNGR1 MOXD1 TCF21 RCBTB2 AZGP1 IL32 TOPBP1 IL1R2 IL13RA2 CLEC7A CLEC2B ALDH2 BEX4
GNLY CD52 SHB
